CPC006 A375 24H-mln4924-11.1
Homo sapiens, Enrichr library LINCS L1000 Chem Pert

Set type: genes differentially expressed after treatment with a drug or compound
Resource: https://clue.io/

Up-regulated or higher (177):
GNL3L, ARID4B, MPZL1, CLCNKB, ABCF2, AASS, GUF1, COPS7B, TLE4, HNRNPAB, PIP4K2A, DCAF11, PKP3, UBE2C, PCBD1, ITGB3BP, AKR1B1, ARL4A, LITAF, HUS1, NPRL3, OR7A5, FGFR2, HNF4G, SYNGR3,
ASRGL1, ELAVL2, BTF3P11, CGA, VEGFA, MAPK1IP1L, HTR2C, EPS15, LDAH, DDX31, TBC1D1, ITPK1, STXBP1, PTK2B, APOE, GSAP, KRT31, ARHGAP12, INTS9, PRCP, ASB4, AHR, CCKBR, TBC1D9B, PCNA,
FOXRED2, TXNRD1, TADA3, AURKA, YIPF1, SULT1E1, ZNF646, TCERG1, PAX4, CDH3, P2RY2, NUP214, TRAM2, ITGB3, ARSD, EHD2, HLF, PIP, MATCAP2, HLTF, FBXO7, PRPF40A, AP2S1, ZWINT, EDEM3,
PPFIBP2, CCDC144A, IGKC, MAGOHB, DTNA, HTR3A, KCNJ16, IGHMBP2, KDM4A, GPD2, PLS1, JAKMIP2, WASHC3, RGS9, KAZN, CMAS, ENC1, MYCBP2, OCEL1, HEBP1, P4HTM, PDLIM4, CTSS, MPP3, MARS1,
NR0B1, LOXL1, C11orf71, ETV2, ANXA11, CDC14A, TAPBPL, WSB1, LSM14A, CTBP2, KBTBD2, TSKU, LHX1, OAT, NR0B2, TANC2, BAP1, EXOSC4, KRT10, UBR7, IDH3B, CASQ1, GDF10, HSPA13, CCDC59,
CHD8, ADCY2, SPIDR, NUDT18, CBLL1, CCDC177, AHSG, HAVCR1, DYNC1LI2, HSPA1L, TCF12, EHMT2, UBQLN2, CHMP4A, OPRPN, ATP2B1, RNF19B, SIGLEC8, TM9SF1, OGT, ABCA1, SLC25A13, CCDC91, DAP, ARHGEF10,
STAT3, GMFB, CCL25, YME1L1, PGGT1B, DGCR6L, IGHM, UGCG, NR3C1, JMJD7, PPP1CC, CRX, TMEM59L, NR1H2, SOS2, FOXC2, COPS8, INF2, SLC27A3, PREPL, HOMER2, ENDOU, ITGB1BP1, FKSG49, PMAIP1,
ACD, ITPR1

Down-regulated or lower (247):
PSMC6, CPS1, DDR2, ANGPT2, BTN3A1, AP1S1, ASB1, AMD1, ADAM5, PTK2B, CYP2D6, ADGRB3, PACSIN3, CD27, ABCD1, GNAS, NFIL3, GK, CLDN7, FGF18, CIAO1, H2BC5, FAM149B1, IKBKB, CASP6,
KYAT3, EML3, LRRC41, DPY19L2P2, AP4E1, PIK3R3, CALR, DEGS1, LSR, GTF2A1, GNB3, PVRIG, PEBP1, ADO, ATP5MJ, CCL5, BOP1, ARMCX5, H2AZ2, RPL23AP7, CYLD, C2CD2, CAPRIN1, ARMCX6, ANXA3,
BHMT, FGA, HFE, CIB2, FERMT2, KIFBP, ADD3, ZC2HC1C, APPBP2, NRIP1, CDH18, GFI1B, MYL9, LAGE3, CCDC92, COMT, DLD, AP4S1, COL10A1, CDC45, PTGS1, AGPAT2, ADCY2, TFDP1, NTRK2,
CAND1, TIMM17B, LYRM1, CLEC5A, ADRB3, CYP1A1, EBP, ARHGEF40, CNTNAP1, SRC, POU2F2, TNFRSF4, FUBP1, DAXX, ARMC8, HLA-DMA, DNPH1, PRKAR1B, HHEX, ACSBG1, HLA-DRA, ID2, NPRL2, AHI1, CLDN18,
OXCT1, CHRNG, CENPC, CD86, BABAM2, ATP5PB, CACNB1, DCK, ARSB, GMIP, FRMPD4, AP1S2, DNAH3, ST6GALNAC2, AMBN, DDR1, MAPKAPK5, CYP3A43, ARHGAP4, AQP1, FCAR, APAF1, DBN1, CEACAM5, IFRD1,
SHC1, CDKL5, ATP6V0A2, CREBZF, RMC1, CLIC4, DLK2, AKAP6, COL5A1, DNAJC4, STAT5B, ACYP2, CASP10, EIF4G1, FRAT1, CDC42BPA, CLN3, PPIG, CENPA, GML, ARHGAP11A, NENF, GCAT, GPR25, ACTB,
CNTLN, BCAT1, DHRS2, CHL1, CAMK2B, COL8A1, CRNN, GRK3, ABCC8, IL4R, RPN1, LINC00574, CDC42SE1, PSMG1, CPNE6, GFER, ATF7IP, BNC1, GPATCH3, PPP1R17, ANKRD36BP2, CD47, FGFR2, ASB8, CRK,
KIAA0753, DSCR4, CPSF7, COL11A2, ACOT13, SKP1, AKR1C1, FH, EIF2B3, PRKACA, CSPG4, IDH2, H2AC8, GPATCH8, ATP6V1D, ANK1, ASAP3, CYP19A1, DPYD, UFM1, HGF, AGBL5, PSME2, SACK1E, TEDC2,
ITGB5, ALAD, CES3, ELMO1, DENR, BET1, ATXN7L1, STX1A, NALF2, POU2F1, CDC123, HNRNPA1, ABHD5, KNOP1, COL4A6, CD6, CALM1, FGFR1, BAX, RUVBL1, EGFR, DUSP3, ARID1A, ATP8B4, FAM120A,
EHMT1, PRB1, TMCO1, DTX3, HAO1, LINC01565, ZNF395, BLK, CD69, KIF14, PCM1, CD84, IL1B, HROB, FRAT2, CSNK1A1, BRIX1, CDV3, AIMP2, C4BPA, ABCF3, CHIC2
